Gene list: CPC018 MCF7 6H-gm6001-10.0
Species: Homo sapiens
Database: Enrichr library LINCS L1000 Chem Pert
Set type: genes differentially expressed after treatment with a drug or compound
Resource: https://clue.io/

Up-regulated or higher (36):
TM6SF1, RPA3, ESR1, DLEC1, KAT7, RHOV, GNAT1, FZD2, CEBPD, KRIT1, TM4SF1, MAU2, ACTL8, RSU1, ANGPT2, DHRS9, DENR, ADAM29, FN1, IFNA2, ACTB, CRB1, FOXG1, XPO7, ATRX,
TSPAN3, MSRA, CYP1A1, GTF2E2, EIF3M, PODNL1, CHI3L1, GLRX, TLCD3A, PRY, SMARCD2

Down-regulated or lower (42):
ACTL7A ADD3 AGL BTNL2 CASP1 CD24 CD47 COPS7B DNAJC22 ERCC6L ETS1 FRZB HLA-DMA HMOX1 HUWE1 IGFBP1 ITPR2 KCNQ1 LINC01565 NRCAM OR10J1 OXA1L POLR1HASP RFC2 RGS10
RIMS2 RNASEH2A TATDN2 TBPL1 ZNF839 ZNF84 ZNF93 ZNHIT1 ZNRF4 ZP2 ZPBP ZRSR2 ZSCAN12 ZSCAN16 ZYX ZZEF1 ZZZ3
